# Increased drug sensitivity in MOLM-13, Quizartinib (AC220) 1.5 µg/mL

Organism: Homo sapiens
Source: BioGRID ORCS
Library: Human Improved Genome-wide Knockout CRISPR Library (CRISPRn, knockout, Cas9)
Format: Pool, negative selection
Genes scored: 302
Analysis: MaGeCK
Study: Gallipoli P (2018), PMID 29463564

Phenotypic readout: cell proliferation|Authors screened MOLM13 cells treated with the highly potent and specific FLT3ITD inhibitor AC220 (quizartinib) for genes which resulted in synthetic lethality to identify genes and pathways that would sensitize FLT3ITD AML to FLT3-TKI treatment

Hits (302):
SMG8, RASSF9, LRPPRC, NVL, PRR23D2, ZEB2, NCOA3, MPI, PRPF38B, TIMMDC1, GEMIN6, NAA60, KBTBD2, IL18RAP, WDR43, PIM2, HOOK3, EXOSC8, RNASE9, NUTF2, KDR, ZNF124, PTPN22, HSP90AA1, DNAJB11,
MRPL24, EIF4A3, MECR, PLCH1, PIGK, SLC30A4, CCNH, PDCL3, MRPL17, IDH3B, COQ4, GLS, NDUFB3, KCNMB3, CIAO1, GAMT, TRMT10B, TXN2, MRPL44, MRM2, FRAT1, RHOT1, ST6GALNAC1, LGR4, NDUFAB1,
DNASE1L3, PTCD3, MRRF, TM9SF3, ARNT, MCAT, NSUN4, HTT, BIRC3, ANKRD54, UBASH3B, PARN, UFSP2, ZNF787, USP36, POLD2, MRPL41, DDI2, NDUFA1, GATD1, TLNRD1, ANKH, PRPF40A, NUBPL, ABCD1,
BLMH, NDUFA13, LIAS, GFER, SORBS1, PLAUR, SGPP2, TGFBRAP1, VAMP7, KRTAP5-10, HEPN1, SFTA3, GPN2, EWSR1, GAS2L1, DNTTIP2, MTF1, NCLN, PRKCSH, RNF19A, H4C2, CSK, MAT1A, PRDM7, WDR74,
ZNF574, TMEM123, LYL1, ZFP1, IRAG1, CLXN, IER5, SMG9, BRD4, DYNC1LI1, BIN2, NBR1, GPN3, ACLY, CANT1, RPUSD4, GATB, HTATSF1, FANCD2, SPTY2D1, EFCAB7, FEM1B, EXOSC9, PIM3, G6PD,
INSL4, ERGIC1, PNP, ATP5MJ, TPST2, MRPL50, SIX2, EIF4G1, EXTL2, GOLIM4, EXT1, CALY, SIGLEC6, NFU1, BTBD3, SAA1, GOT1L1, STRBP, RNASEH2A, MDH1, AXL, DHRSX, ZNF580, GPRC6A, FLAD1,
TRUB2, PMCH, XRCC5, GMPPB, G6PC1, RGN, SPATA33, TEFM, E2F3, GARS1, FASN, CCBE1, RC3H1, IFT20, QTMAN, ZNF611, CATSPERQ, PHF23, FLT3LG, EEFSEC, RXRB, DCLK3, XPNPEP1, MUSK, RALGAPA1,
TBCCD1, HAUS8, STK35, FUBP1, PPOX, HMGN3, CDT1, SLC35B3, OGFOD1, POLR3K, PUS1, ARMC3, EPG5, PRKCI, CHN1, ATP13A1, XPO5, PAEP, CLIC1, ACAD9, NDUFS2, NIN, RPA2, TRMT10A, DACT3,
CYP4Z1, ATF6B, PGK1, SEC22A, FBL, HNF1A, DNAJB2, SEMA4G, CXorf58, LCN8, B3GAT1, PAPPA2, VSTM5, CCAR2, HGF, AMPD2, NUDT2, SMCO4, HMGB4, FILIP1L, LRRC2, HSPA13, SIK2, HLCS, NTHL1,
ATG4D, CRHBP, GNS, GTF2H4, PPP1R15B, PAFAH1B1, CALML6, CLASRP, RAMP1, ACTR3C, PPM1M, KCNJ13, FAN1, MRPL34, LRRC56, IBA57, NDUFB7, SLA2, ZNF829, CCK, MRPS23, BICRA, AAR2, PTPRM, DEPDC1B,
PGAP3, PRDM13, DARS2, TSKS, TUBA4A, CCDC15, TCEA2, KLHL17, PHF12, GLP1R, SRL, ADGRF3, PRRC2A, ARSI, ACAD11, RNF220, MAB21L3, C19orf12, KBTBD6, CACNA1S, OLFM2, CHAMP1, MGME1, TBATA, DDX41,
POSTN, PRSS22, TMEM273, PLPP6, RNF25, GCOM1, DNAJB9, ZNF8, MRTFA, ABCA1, UHMK1, KLHL31, SGTA, TMOD2, FAM110C, NIF3L1, PET117, GAREM1, CST7, KLHL25, CTNND1, CACNA1H, TRHR, MTRFR, ADAM28,
FAM163B, ADH1A

Cells: MOLM-13 (Acute Myeloid Leukemia Cell Line)
Setup: Drug Exposure, 30 Days, Quizartinib (AC220) 1.5 µg/mL
Phenotype: response to chemicals
